# VANGL1

Organism: Homo sapiens
Source: CM4AI KOLF21J CRISPRi Gene Perturbation Atlas, Harmonizome

Up-regulated genes (250):
SHOX2, CSRP3, PCDHGB5, COL28A1, SATL1, TBC1D3I, H2BC3, CHRNA1, ITGB7, SLC7A9, SP1, ZNF608, DMRTC1B, HTR3E, ADRB1, FMO1, GSC2, SLC25A34, PPP1R3C, ACTL10, PGAM4, C10orf143, DDX39A, OVGP1, LOC124904542,
GDF10, IER5L, KRIT1, HBG2, CRYGN, POU5F1B, KLHDC1, GAL3ST2, TNFSF9, C3orf52, ZNF835, GPRC5A, CRB1, JMJD8, COXFA4L2, SCNN1D, LIPC, NDFIP2, UNC13C, YIPF4, KIF2B, LOC124901449, ANKRD52, CBLN3, LGALS9,
JPH3, SLC6A3, SLC6A1, RAD51AP2, BTNL8, PLGLB2, DMRT1, FGF16, GJA3, INHA, GH1, INHBB, RTKN, PEAK3, ENPEP, CHRFAM7A, STARD6, LOC124905976, IL23R, NPIPB15, CPA5, FETUB, IL12RB1, PTK6, PDIA4,
ORM2, MAP1LC3C, ZNF843, RHOJ, TNFRSF14, CCR3, ARHGAP39, SERPINB7, PEX3, SORL1, CLIC5, ASXL3, PCDHA2, BRINP2, STX11, CD86, UBE2L5, NPFFR1, TMEM204, POTEI, CELA1, PLA2G12B, KCNJ4, BCO1, SRP19,
SLITRK1, EDIL3, SLC49A3, PRDM14, SPATA9, NANOGNB, TPSB2, PSMB3, HEATR9, OTUD6A, PLA2G10, CYS1, GDF5, TAS2R1, OR51I2, C17orf107, DLK1, IL10RA, MYH13, ABCG8, PODNL1, CLDN2, GCGR, NAA35, ZC3H11D,
PCDHGB2, CA11, KCNC2, PDCL2, TINCR, MRPL20, OR56B1, CLN3, ACKR5, SLC22A7, TRIM7, OSMR, BCAS2, PRR14L, PTGFRN, OLIG2, ST18, GAREM1, CLEC1A, WDR33, SEMA3G, RHCG, SLC52A1, CMPK1, CMKLR1,
CTSE, CLEC14A, GFRA3, POC5, PRELP, PRR27, WFDC6, CXCR6, CHRDL2, RAG1, OR10A2, ZSCAN4, GNGT2, WNT16, DNAL1, FRK, RIIAD1, CCDC27, FGF3, SLCO2B1, TERB2, PTBP1, PDE7B, PRB4, R3HDML,
CYP4F12, TBX1, CLEC3A, GABRR1, H3C13, SGO2, RNF19A, KCNA2, PSMA8, ZDHHC9, SCRT2, H4C14, ADAM29, RTL9, VSX2, SMAD1, NOG, JSRP1, ADGRG1, KCNK7, HAUS8, CCDC40, HLCS, GRP, KLRF1,
FLACC1, APOBEC3H, SYTL4, ZIC4, KCNE2, TPPP2, H2BK1, DGCR2, NFE2, VMO1, MS4A15, SLC36A2, KCNMB1, C11orf91, CFHR3, SIGLEC15, ZNF98, CMPK2, UPK1B, OR2I1, GPS1, IL2RA, SLC16A13, STC1, MMP3,
SIPA1L2, LCN15, RTN4RL1, TUB, PRRT4, ASTL, FIMP1, ANKRD2, IFITM5, TMEM176B, CDKN2B, GRAP, ODAD1, HBE1, CALHM6, ACE2, FOXP3, THAP11, NEK9, CNGA1, CLDN34, ERVW-1, NR0B1, CSAG3, P4HB
